# KIRREL2

Organism: Homo sapiens
Source: Harmonizome dataset CM4AI KOLF21J CRISPRi Gene Perturbation Atlas
Set type: gene perturbation
Association: gene-gene perturbation associations by differential expression of gene A following perturbation of gene B
Measurement: gene expression by RNA-seq

kirre like nephrin family adhesion molecule 2 (NCBI Entrez Gene Database, 84063)

Increased expression (258):
TBX21 SLC26A1 CTRC CD209 TXNDC8 HCRTR1 AKR1C2 TRIM15 TSGA13 PCDHB6 SGPP2 CDKN2B GPR55 CHRNG SLC22A10 P2RY6 P2RY2 AKAP3 WEE2 NTRK1 SIX6 EGFLAM TNFRSF13B NPAP1 FAM167A
LRRC55 FOXR1 CSTL1 KCNE2 CPB1 TCP11 LGI3 SHH TMEM121 PNOC IL2RG ATOH8 ACOT12 MYO1G EDDM3A GUCY2F KCNJ9 PRL DMRTC1B MSC TCHHL1 SCNN1G CCL3L3 UQCRHL GIMAP4
OTUD6A ADAMTSL5 KLLN KRABD1 SMIM40 PHF24 SEPTIN14 SELE CES4A MYH6 SPI1 RHCG FRG2C ACSL5 MYPN PLAAT4 ELAPOR2 CATSPERH SPMIP1 CIMIP7 PRR20G CSP2 PNMA8C SMIM45 GNG5B
H4C12 ARMH2 DEFB131B MYL10 KL CSAG1 FCGR2A ACTA1 RHOBTB3 VSX2 ITK ZFP28 RHOXF2 ATP13A4 PTTG1 SMPDL3A FPR2 ANXA13 ULBP1 ACE2 OR13H1 STARD6 PGA3 MTMR11 CNTFR
S100B NPFF DMXL1 TLR6 TACSTD2 FAM153A CARNS1 SYNE3 GSTT2B KLHL1 RESP18 OR9A4 NOX1 TAS2R50 KLF2 APOC4 DRD3 PCDHGA4 ZNF541 SUPT20HL1 NUTM2A TECRL SUN3 C9orf50 IL12A
CYBB KRT17 GP1BB PCDHGB5 PCDHGB2 FNDC1 PCDHGA3 PCDHGA2 NT5DC4 GDPD3 SLC38A3 PSG1 LGALS12 PLA2G2C KCNA5 LMX1A CLEC18B C22orf31 MB TG ARL13A CCDC179 ALOXE3 LOC128125816 CER1
P2RX2 ZNF843 PRPH SPATA9 HK3 C1orf105 ITGA11 VMO1 ASCL3 TRPM2 TPH1 LRRC31 ACADL ARGFX AIPL1 ACY3 AREG TEX38 MMP12 AHSG NET1 CD226 MYL4 ABCA4 ISLR2
RTN4RL1 OR2AP1 PANO1 AGBL4 FGF10 DNAJC13 MTMR12 SIK3 IDH2 ZBTB45 SLC22A31 ST8SIA4 OR2A12 FGGY MED1 ZNF551 ZHX3 ZNF501 TMUB1 STAT5A KCTD14 VPS36 TRIM46 ARB2A OXSR1
RORC MIGA1 ATMIN TAB1 FAM90A1 MMP23B SYVN1 TMEM238L DHX58 DAZAP1 RASA3 AR GTPBP1 H4C2 PLPP2 SLC16A4 RAB6A BMPR2 CTNND1 SCAF11 COMMD10 TESK2 SOAT1 ITGA6 SAPCD2
ENKD1 ZNF165 CFAP97 CHD6 RHEB LDAF1 RPS27L BOC CD163L1 CYP11A1 TRIM22 PPP2CA SUPT7L KRT10 TSPYL5 NAT2 MMP21 ADAM33 CTRL PCOLCE2 TMEM176B SP6 BMP8B FRMPD2 GRK7
LPCAT1 NAXD NOLC1 TCAIM PGRMC2 PRELID1 MMADHC LSM11

Decreased expression (114):
- SLC22A2 (solute carrier family 22 member 2)
- RNASE1 (ribonuclease A family member 1, pancreatic)
- FJX1 (four-jointed box kinase 1)
- RFX8 (regulatory factor X8)
- MGAT4C (MGAT4 family member C)
- GPN1 (GPN-loop GTPase 1)
- CHERP (calcium homeostasis endoplasmic reticulum protein)
- KCND1 (potassium voltage-gated channel subfamily D member 1)
- ADORA2B (adenosine A2b receptor)
- CRACR2A (calcium release activated channel regulator 2A)
- ACTG2 (actin gamma 2, smooth muscle)
- PYGO2 (pygopus family PHD finger 2)
- TMEM31 (transmembrane protein 31)
- ZNF469 (zinc finger protein 469)
- SLC39A4 (solute carrier family 39 member 4)
- FXYD2 (FXYD domain containing ion transport regulator 2)
- OAS3 (2'-5'-oligoadenylate synthetase 3)
- CLCF1 (cardiotrophin like cytokine factor 1)
- SCARA5 (scavenger receptor class A member 5)
- ZNF324B (zinc finger protein 324B)
- PIGZ (phosphatidylinositol glycan anchor biosynthesis class Z (Gwada blood group))
- LOX (lysyl oxidase)
- ADAMTSL2 (ADAMTS like 2)
- ADRA1D (adrenoceptor alpha 1D)
- DDX4 (DEAD-box helicase 4)
- CD19 (CD19 molecule)
- TMEM45B (transmembrane protein 45B)
- HPD (4-hydroxyphenylpyruvate dioxygenase)
- SERPINB4 (serpin family B member 4)
- EFCAB12 (EF-hand calcium binding domain 12)
- ERFE (erythroferrone)
- IFI35 (interferon induced protein 35)
- AKR7A3 (aldo-keto reductase family 7 member A3)
- MXRA5 (matrix remodeling associated 5)
- RASL11A (RAS like family 11 member A)
- HLA-DOB (major histocompatibility complex, class II, DO beta)
- GPR83 (G protein-coupled receptor 83)
- CDH15 (cadherin 15)
- TEX19 (testis expressed 19)
- PLEC (plectin)
- SEMA4F (ssemaphorin 4F)
- H4C8 (H4 clustered histone 8)
- MAP4K5 (mitogen-activated protein kinase kinase kinase kinase 5)
- YBX3 (Y-box binding protein 3)
- PYCR3 (pyrroline-5-carboxylate reductase 3)
- RAD18 (RAD18 E3 ubiquitin protein ligase)
- RIOX2 (ribosomal oxygenase 2)
- SIRT4 (sirtuin 4)
- LMNTD2 (lamin tail domain containing 2)
- GGACT (gamma-glutamylamine cyclotransferase)
- PDCD7 (programmed cell death 7)
- COL26A1 (collagen type XXVI alpha 1 chain)
- OTULINL (OTU deubiquitinase with linear linkage specificity like)
- TMEM41B (transmembrane protein 41B)
- HNRNPA1L2 (heterogeneous nuclear ribonucleoprotein A1 like 2)
- RASGRF1 (Ras protein specific guanine nucleotide releasing factor 1)
- GNG3 (G protein subunit gamma 3)
- MYLK3 (myosin light chain kinase 3)
- FBN3 (fibrillin 3)
- GCSH (glycine cleavage system protein H)
- PLCH1 (phospholipase C eta 1)
- MLPH (melanophilin)
- AMOT (angiomotin)
- TEX14 (testis expressed 14, intercellular bridge forming factor)
- ADH4 (alcohol dehydrogenase 4 (class II), pi polypeptide)
- WNK4 (WNK lysine deficient protein kinase 4)
- ASMT (acetylserotonin O-methyltransferase)
- PCDHB13 (protocadherin beta 13)
- CNTNAP3 (contactin associated protein family member 3)
- ZNF569 (zinc finger protein 569)
- INA (internexin neuronal intermediate filament protein alpha)
- GARIN1B (golgi associated RAB2 interactor 1B)
- NEFM (neurofilament medium chain)
- SHISAL2A (shisa like 2A)
- IL11 (interleukin 11)
- H3C1 (H3 clustered histone 1)
- NCK2 (NCK adaptor protein 2)
- MIA3 (MIA SH3 domain ER export factor 3)
- MED15 (mediator complex subunit 15)
- ZSWIM8 (zinc finger SWIM-type containing 8)
- DENR (density regulated re-initiation and release factor)
- TCHP (trichoplein keratin filament binding)
- ALYREF (Aly/REF export factor)
- MMD2 (monocyte to macrophage differentiation associated 2)
- RRH (retinal pigment epithelium-derived rhodopsin homolog)
- C2 (complement C2)
- DDX47 (DEAD-box helicase 47)
- EXOSC6 (exosome component 6)
- RFX5 (regulatory factor X5)
- DMAC1 (distal membrane arm assembly component 1)
- ORMDL1 (ORMDL sphingolipid biosynthesis regulator 1)
- BBOF1 (basal body orientation factor 1)
- FAM111B (FAM111 trypsin like peptidase B)
- MANEA (mannosidase endo-alpha)
- USP20 (ubiquitin specific peptidase 20)
- GRIK5 (glutamate ionotropic receptor kainate type subunit 5)
- NENF (neudesin neurotrophic factor)
- TMEM213 (transmembrane protein 213)
- CIPC (CLOCK interacting pacemaker)
- ICOSLG (inducible T cell costimulator ligand)
- PTPA (protein phosphatase 2 phosphatase activator)
- M6PR (mannose-6-phosphate receptor, cation dependent)
- SPATA7 (spermatogenesis associated 7)
- ZBTB14 (zinc finger and BTB domain containing 14)
- B9D2 (B9 domain containing 2)
- PPP5C (protein phosphatase 5 catalytic subunit)
- DNASE1L1 (deoxyribonuclease 1 like 1)
- COPA (coat protein complex I subunit alpha)
- PLXNB1 (plexin B1)
- MTDH (metadherin)
- GGNBP2 (gametogenetin binding protein 2)
- WDR41 (WD repeat domain 41)
- TMEM175 (transmembrane protein 175)
- SSH3 (slingshot protein phosphatase 3)
